Up-regulated Genes In The Heart Of Dox Treated FRDAkd Mice At 20 Wk GSE98790
Homo sapiens, Enrichr library HDSigDB Human 2021

Study: GSE98790
Set type: gene signatures collected for Huntington's disease research
Resource: https://www.hdinhd.org/

Genes (145):
- ADGRE1 (adhesion G protein-coupled receptor E1)
- AEBP1 (AE binding protein 1)
- AIF1 (allograft inflammatory factor 1)
- AKR1B10 (aldo-keto reductase family 1 member B10)
- AKR1B15 (aldo-keto reductase family 1 member B15)
- ALDH18A1 (aldehyde dehydrogenase 18 family member A1)
- ALDH1L2 (aldehyde dehydrogenase 1 family member L2)
- ANXA3 (annexin A3)
- APOE (apolipoprotein E)
- APPL2 (adaptor protein, phosphotyrosine interacting with PH domain and leucine zipper 2)
- ARHGAP30 (Rho GTPase activating protein 30)
- ARPC1B (actin related protein 2/3 complex subunit 1B)
- ARRDC4 (arrestin domain containing 4)
- ASNS (asparagine synthetase (glutamine-hydrolyzing))
- ATF4 (activating transcription factor 4)
- ATF5 (activating transcription factor 5)
- ATP6AP2 (ATPase H+ transporting accessory protein 2)
- ATP6V1H (ATPase H+ transporting V1 subunit H)
- B2M (beta-2-microglobulin)
- BLVRB (biliverdin reductase B)
- C1QB (complement C1q B chain)
- C1QC (complement C1q C chain)
- C2 (complement C2)
- C4A (complement C4A (Chido/Rodgers blood group))
- C4B (complement C4B (Chido/Rodgers blood group))
- C4B_2 (complement component 4B (Chido/Rodgers blood group), copy 2)
- CCL4 (C-C motif chemokine ligand 4)
- CCL4L1 (C-C motif chemokine ligand 4 like 1)
- CCL4L2 (C-C motif chemokine ligand 4 like 2)
- CCL8 (C-C motif chemokine ligand 8)
- CCN4 (cellular communication network factor 4)
- CD44 (CD44 molecule (IN blood group))
- CD52 (CD52 molecule)
- CD68 (CD68 molecule)
- CD84 (CD84 molecule)
- CHAC1 (ChaC glutathione specific gamma-glutamylcyclotransferase 1)
- CHCHD6 (coiled-coil-helix-coiled-coil-helix domain containing 6)
- CLEC4D (C-type lectin domain family 4 member D)
- CLEC6A (C-type lectin domain containing 6A)
- CLU (clusterin)
- COQ10B (coenzyme Q10B)
- COX6A1 (cytochrome c oxidase subunit 6A1)
- CSTB (cystatin B)
- CTSZ (cathepsin Z)
- CXCL1 (C-X-C motif chemokine ligand 1)
- CXCL2 (C-X-C motif chemokine ligand 2)
- CXCL3 (C-X-C motif chemokine ligand 3)
- CYB5R1 (cytochrome b5 reductase 1)
- DAB2 (DAB adaptor protein 2)
- DDR1 (discoidin domain receptor tyrosine kinase 1)
- DOK3 (docking protein 3)
- ECM1 (extracellular matrix protein 1)
- EDNRB (endothelin receptor type B)
- EIF1AX (eukaryotic translation initiation factor 1A X-linked)
- EIF1AY (eukaryotic translation initiation factor 1A Y-linked)
- EIF4A1 (eukaryotic translation initiation factor 4A1)
- EPDR1 (ependymin related 1)
- FCGR2A (Fc gamma receptor IIa)
- FCGR2B (Fc gamma receptor IIb)
- FCGR2C (Fc gamma receptor IIc (gene/pseudogene))
- FCGR3A (Fc gamma receptor IIIa)
- FCGR3B (Fc gamma receptor IIIb)
- FCN1 (ficolin 1)
- FCN2 (ficolin 2)
- GARS1 (glycyl-tRNA synthetase 1)
- GDF15 (growth differentiation factor 15)
- GNG2 (G protein subunit gamma 2)
- GPNMB (glycoprotein nmb)
- GRN (granulin precursor)
- HMGN5 (high mobility group nucleosome binding domain 5)
- HMOX1 (heme oxygenase 1)
- HVCN1 (hydrogen voltage gated channel 1)
- ICAM1 (intercellular adhesion molecule 1)
- IGF1 (insulin like growth factor 1)
- ITGB3BP (integrin subunit beta 3 binding protein)
- LCP1 (lymphocyte cytosolic protein 1)
- LGALS3 (galectin 3)
- LGALS3BP (galectin 3 binding protein)
- LGMN (legumain)
- LHFPL2 (LHFPL tetraspan subfamily member 2)
- LMNA (lamin A/C)
- LPXN (leupaxin)
- LRP12 (LDL receptor related protein 12)
- LYZ (lysozyme)
- MAN2B1 (mannosidase alpha class 2B member 1)
- MLLT11 (MLLT11 transcription factor 7 cofactor)
- MMP14 (matrix metallopeptidase 14)
- MMP2 (matrix metallopeptidase 2)
- MS4A6A (membrane spanning 4-domains A6A)
- MS4A6E (membrane spanning 4-domains A6E)
- MS4A7 (membrane spanning 4-domains A7)
- MTHFD2 (methylenetetrahydrofolate dehydrogenase (NADP+ dependent) 2, methenyltetrahydrofolate cyclohydrolase)
- MVP (major vault protein)
- MYO1F (myosin IF)
- NACAD (NAC alpha domain containing)
- NARS1 (asparaginyl-tRNA synthetase 1)
- NCF4 (neutrophil cytosolic factor 4)
- NCKAP1L (NCK associated protein 1 like)
- NME1 (NME/NM23 nucleoside diphosphate kinase 1)
- NME5 (NME/NM23 family member 5)
- NUPR1 (nuclear protein 1, transcriptional regulator)
- P2RY13 (purinergic receptor P2Y13)
- P2RY6 (pyrimidinergic receptor P2Y6)
- PACRG (parkin coregulated)
- PAMR1 (peptidase domain containing associated with muscle regeneration 1)
- PLAA (phospholipase A2 activating protein)
- PMM1 (phosphomannomutase 1)
- PRKCB (protein kinase C beta)
- PSAT1 (phosphoserine aminotransferase 1)
- PSIP1 (PC4 and SRSF1 interacting protein 1)
- RAB32 (RAB32, member RAS oncogene family)
- SASH3 (SAM and SH3 domain containing 3)
- SCAMP5 (secretory carrier membrane protein 5)
- SEMA3F (semaphorin 3F)
- SFRP2 (secreted frizzled related protein 2)
- SH3BP2 (SH3 domain binding protein 2)
- SHISA5 (shisa family member 5)
- SIRPA (signal regulatory protein alpha)
- SIRPB1 (signal regulatory protein beta 1)
- SIRPG (signal regulatory protein gamma)
- SKAP2 (src kinase associated phosphoprotein 2)
- SLC11A1 (solute carrier family 11 member 1)
- SLC15A3 (solute carrier family 15 member 3)
- SLC25A39 (solute carrier family 25 member 39)
- SLC40A1 (solute carrier family 40 member 1)
- SLC4A1 (solute carrier family 4 member 1 (Diego blood group))
- SLC7A3 (solute carrier family 7 member 3)
- SLC7A5 (solute carrier family 7 member 5)
- SNX10 (sorting nexin 10)
- SRXN1 (sulfiredoxin 1)
- SVEP1 (sushi, von Willebrand factor type A, EGF and pentraxin domain containing 1)
- THBS2 (thrombospondin 2)
- TIMM8A (translocase of inner mitochondrial membrane 8A)
- TLR2 (toll like receptor 2)
- TMEM43 (transmembrane protein 43)
- TNXA (tenascin XA (pseudogene))
- TNXB (tenascin XB)
- TREM2 (triggering receptor expressed on myeloid cells 2)
- TRIB3 (tribbles pseudokinase 3)
- TYROBP (transmembrane immune signaling adaptor TYROBP)
- UAP1L1 (UDP-N-acetylglucosamine pyrophosphorylase 1 like 1)
- UNC93B1 (unc-93B1 regulator of TLR signaling)
- VAT1 (vesicle amine transport 1)
- VSIG4 (V-set and immunoglobulin domain containing 4)
- WT1 (WT1 transcription factor)
